# CPC020 VCAP 24H-BRD-K61413806-10.0

Organism: Homo sapiens
Source: Enrichr library LINCS L1000 Chem Pert
Set type: genes differentially expressed after treatment with a drug or compound
Resource: https://clue.io/

Up-regulated or higher (48):
ABCA1 AKAP9 ALOX5AP AMZ2 ANKRD12 ATP6V0E1 AVEN B3GALT1 BNC2 CANT1 CASKIN2 CD40 CD81 CDHR1 CDKN2D CEP97 CGA CLCA2 CLN3 CRY2 DSP ELK4 EP300 ERGIC3 ERLIN1
FAH GPD2 HADHA HDGFL3 IFNGR1 IL12A KCND3 LHX1 LOC100170939 LOXL1 MBNL2 METTL4 MFSD1 NOC2L NQO2 NTRK2 OR10J1 PDE4DIP PMS2P3 POLD4 RPAP1 STK25 SYNGR3

Down-regulated or lower (20):
MAPKAPK2, GMFB, CCL18, EPAS1, BAIAP2, ZC3H7B, TMCO1, SIRT3, ADAR, KCNJ12, DIRAS3, EFCAB11, CDK18, AHCYL2, EAPP, ARL4A, ALDH7A1, ATP6V0A1, ENC1, ELAVL2
